Organism: Homo sapiens
Source: Harmonizome dataset Tahoe Therapeutics Tahoe 100M Perturbation Atlas
Set type: drug perturbation
Association: gene-drug perturbation associations by differential expression of gene following drug perturbation
Measurement: gene expression by RNA-seq

Increased expression (100):
PABPC1, PBX3, SMURF2, HDAC9, HMGA2, TTR, GOLGA4, CRIM1, NFAT5, PHLDA1, FLNB, DLC1, P4HA1, TRIO, MACF1, CALD1, ENO2, ZFP36L1, SRSF11, MDM2, AXL, KTN1, PCBP2, ARHGEF28, PPFIBP1,
ATXN2, SRRM1, RIC1, UAP1, KMT2E, ATP13A3, SHANK1, TXNRD1, ETNK1, CYP51A1, FNBP4, BBX, UBA6, TMF1, SRPK2, XPC, BIRC6, ASCC3, TEAD1, KDM2A, RUNX1, FAM120A, ITPR2, KDELR1, BCL2L1,
TOR1AIP2, MCL1, SRPK1, BAZ2A, TBC1D5, ARL5B, UBN2, ECPAS, SCFD1, GALNT6, MLLT10, YAP1, ITSN2, THOC2, VMP1, ANTXR2, NF1, PTPRG, RPL3, TMEM41B, HLA-A, ITCH, IGF2BP3, KMT2C, PDIA6,
BIRC2, PRKRIP1, CHD1, PDIA3, AP1G1, PNISR, ZYX, DDB2, BPTF, PHC2, MAST4, LRCH1, PTEN, HSD17B12, TRAM1, SEC24A, TBC1D23, EPB41L2, KRIT1, BAZ2B, GOLGA2, PTPN14, WWTR1, SHC1, ARHGAP10

Decreased expression (100):
MT2A HSPA5 RPL35A RPLP1 TPT1 IFI16 AHNAK GAPDH ACTG1 RPS24 RPL12 ZNF438 ARHGAP22 RPS6 STAT1 ABL2 RPS8 RPL35 RPL23 RPS21 EXT1 PTMA RAD21 RPL34 HSPD1
RPLP2 TMSB10 RPL8 RPLP0 C2CD2 TM4SF1 HNRNPA2B1 SEMA3A HSP90AA1 RPL4 RRBP1 RPL19 RAB7A RPL38 PGK1 YWHAZ RPS27A ITGB1 STC1 RPL13A LOC112694756 RPL30 RPS19 RPL7A NAV3
SP100 AGO2 PRRC2B MTAP MATR3 HNRNPD RPL26 RPS20 RPS29 KDM3A RPL7 RPL31 DDX5 RPS25 GNAS PKM PARP14 RPS16 RPL37A BZW1 SSR3 ZEB1 MT1X RPL9 GFPT2
RSL1D1 ERO1A HMGB1 IFI6 ANXA2 ACSL4 EIF3H NAV2 MCTP1 ENO1 RPS15 HNRNPK ALCAM RTN4 NAMPT HMGB2 RIGI YWHAB ASPH UQCRB TPR RPL10A RPL28 S100A2 RGS4

Gene list: Lipoic acid_RKO
Lipoic acid perturbation in RKO cell line (Tahoe Therapeutics)
